Set: Lead (II) Acetate-600 mg/kg in Saline-Rat-Kidney-5d
Species: Rattus norvegicus
Database: Enrichr library DrugMatrix
Set type: genes differentially expressed in rat or human cells and tissues after a compound
Resource: https://ntp.niehs.nih.gov/drugmatrix/

Up-regulated or higher (328):
Abcc2, Acaa1b, Acaa2, Acsl4, Acta2, Agtrap, Akr1b15, Akt2, Amfr, Ankrd13c, Anxa1, Anxa2, Apoa1, Arf4, Arl6ip5, As3mt, Atp1b1, Atp5mf, Atp6v0b, Atp6v0e2, Atp6v1f, Bag1, Bcl7c, Bdh2, Brk1,
Btf3, Btf3l4, Bzw2, C1qa, C1qb, C1qbp, C1qc, C5h1orf210, Capg, Cblb, Ccl2, Ccl5, Ccl6, Cct2, Cd2ap, Cd44, Cd53, Cd63, Cd74, Cdc50a, Cfl1, Churc1, Cldnd1, Clec4a3, Clta,
Cltc, Clu, Col4a5, Cops9, Cox7b, Csrp1, Cstb, Ctla2a, Ctsd, Ctsf, Ctss, Cxcl10, Cxcl11, Cxcl16, Ddit4l, Ddx21, Decr1, Defb1, Dnaja2, Dstn, Dusp11, Dync1i2, Eef1b2, Eef1g, Eif2s2,
Eif3h, Emc3, Epcam, Ephx1, Erap1, F5, Fkbp1a, Fkbp5, Folr1, Fth1, G0s2, G3bp2, G6pd, Gabarap, Gbe1, Gdf15, Glrx3, Glul, Glyatl2, Gnpnat1, Golga7, Gpc4, Gpnmb, Gpx2, Grpel1,
Gsta2, Gstm1, Gsta3, Gstp1, Guk1, Hadh, Hadhb, Hand1, Havcr1, Hcfc1r1, HIAT1, Hibadh, Higd2a, Hmgb1, Hnrnpa1, Hnrnpk, Hoga1, Hopx, Hprt1, Hspa8, Hypk, Id2, Ifngr1, Ifrd1, Irak2, Itm2c,
Kcna2, Kdelr2, Krcc1, Kti12, Lamtor2, Lcn2, Ldha, Ldhal1, Lgals3, Llph-ps1, LOC120101643, LOC685548, LOC690109, Ltap1, Ltbp4, Lyplal1, Lyz2, Mat2b, Mdh2, Memo1, Mgmt, Mgp, Mmp11, Mrpl15, Mrpl53,
Mrps28, Mrps7, Mtpn, Myh9, Nap1l1, Ncbp1, Ndfip1, Ndrg1, Ndufb8, Ndufs2, Ndufs6, Nfe2l2, Nifk, Ninj1, Nisch, Nme2, Nnt, Nop10, Npc2, Npm1, Nptn, Nqo1, Nudt21, Oasl, P4hb,
Pacc1, Paics, Pcbp1, Pdcd6, Pdcd6ip, Pdia3, Pdlim4, Pfdn2, Pfdn5, Phb2, Picalm, Pitrm1, Plac8, Plpbp, Pmpca, Pnrc1, Pon2, Ppa1, Ppp1ca, Ppp1cb, Ppp1r36, Ppp2cb, Prdx1, Prdx2, Prelid1,
Prkci, Psenen, Psma2, Psma3l, Psma6, Psmb10, Psmb4, Psmb7, Psmd3, Psmd5, Psme1, Ptgr1, Pts, Qki, Rab11b, Rab5if, Rack1, Rad23b, Ran, Rarres2, Rbbp7, Rbis, Rbm3, Rfk, RGD1561181,
RGD1563521, Rhoc, Rin2, Rnaset2, Rpl10, Rpl10a, Rpl13a, Rpl23, Rpl29, Rpl32, Rpl35a, Rpl39, Rpl6, Rps10, Rps11, Rps17, Rps19, Rps20, Rps3a, Rps5, Rps7-ps20, Rps8, Rpsa, Rrbp1, Rsad2,
RT1-Da, RT1-DMb, S100a10, S100a16, S100a4, Sc5d, Sdcbp, Sdf2l1, Sdhd, Selenof, Selenoh, Selenow, Septin2, Shisa5, Slc30a9, Smim14, Smndc1, Snrpel1, Snx5, Sod2, Son, Sorbs1, Spp1, Srsf5, Srxn1,
Ssr2, Stradb, Sub1, Suclg1, Tagln, Tagln2, Taldo1, Tceal8, Tes, Tgif1, Tgoln2, Timm10, Tmbim6, Tmed2, Tmem11, Tmem176a, Tmem205, Tmem252, Tmem50a, Tnfrsf12a, Tomm20, Tpt1, Tsc22d1, Tsc22d3, Tspan3,
Tspan8, Tuba1b, Tubb4b, Tusc3, Txn1, Txndc12, Tyrobp, Uba2, Uba3, Ube2e2, Ubl3, Ugdh, Ugp2, UGT1A6, Ugt2b15, Ugt2b7, Umod, Uqcrh, Usp14, Vmp1, Vps29, Wdr1, Wls, Yrdc, Ywhae,
Zdhhc20, Zfp638

Down-regulated or lower (272):
Espn, Med1, Alas2, Ndufb10, Micos10, Tmlhe, Mif, Fbln5, Fh, Mesd, Bkgd, Lrp2, Fmo1, Tst, Thap3, Odc1, Palm2akap2, Sdhb, Hmga2, Canx, Atp5po, Atrnl1, Tns1, Cyp2e1, Cdh1,
Fmo3, Ptprj, Cdipt, Bola1, Ap2m1, Nherf1, Ddc, Swi5, Gpx3, Cdhr5, Acy1, Tacr1, Sgta, Pyroxd2, Slc7a12, Copb2, Cisd1, Slc22a2, Ahcy, Atp5f1a, Enpep, Cpq, Hnmt, Lactb2, Bnip3l,
Adora3, Anpep, Camk2n1, Grhpr, Kank1, Mrps5, Slc3a1, Akr1a1, Mrpl16, Slc19a1, Slco1a1, Atp5mc1, Ciapin1, Upb1, Glod5, Acyp1, Osbpl9, Gamt, Rnf10, Crym, Prodh2, Tollip, Aspa, Slc25a30, Nat8f3,
Chd1l, Ndufb5, Use1, Macrod1, Klc1, Dao, Slc7a7, Ldhd, Plau, Hmgn1, Tcea3, Smagp, Xpo7, Cox5a, Kctd6, Fxyd2, Gucy1b2, PTHR1, Trnt1, Sfrp2, Mccc1, Capn15, Isoc2b, Atp5mc2, Rab17,
Gatm, Nudt16l1, Akr7a3, Calm3, Dpp7, Rbm10, Ces1c, Zfp330, Nrep, Slc6a18, Aadat, Cxxc5, Sptbn1, Coq7, Banf1, Rab29, Atp5mc3, Acox1, Fmc1, Araf, Glb1, Etnk1, Abcb6, Psme2, Rtl8a,
Ppp1r1a, Gc, Bckdhb, Lrpap1, Rhcg, Fbxw5, Cyp4a8, Slc22a1, Pth2r, Eef2, Ppp1r1b, Bex3, Smad5, C13h1orf116, Idh3g, Prss8, Ggh, Commd8, Lhpp, Cela1, Eci3, Igfbp5, Ndufa5, Rraga, Prkar2a,
Acss2, Dst, Gclc, Inhbe, Spp2, Cox14, Rnpep, Slco1a8, Slc2a5, Coprs, Rbp1, Pgam1, Haao, Gstt3, Ndufaf8, Osgin1, Cndp1, Sdc2, Bend5, Ctdsp1, Prph, Snx3, C13h1orf115, Pgap6, Ghdc,
Mtarc2, Abhd14b, Dio1, Stmn1, Alad, HIST1H4B, Chst10, Cyb5a, Cox19, Sod1, Anapc5, Popdc2, Dpp4, Slc25a3, Ldhb, Iah1, Proc, Dpys, Msrb1, Slc39a8, Ccdc47, Gdi2, Sparc, Slc17a5, LOC302085,
Scn4a, H1f0, Apcs, Rbpms2, Nfib, Calb1, St3gal6, S100a1, Rbm8a, Gss, Pklr, Coa5, Pecr, Tff3, Pck1, Mrpl28, Zfp36l1, Fn3k, Cycs, Galnt11, Samm50, Nit1, Cuta, Ndufs7, Mgst1,
Kifc1, Mrfap1, Cops6, Cx3cl1, Rps15, Tardbp, Atp6ap2, Prlr, Ibsp, Hrg, LOC103690178, Arl2bp, Pabir1, Tcp1, Lamp1, Psat1, Khk, Abhd17c, Copz1, Mpp1, Ndufa10l1, Cdo1, Igsf11, Mgat3, Eif4g2,
Ppfia4, Hbs1l, Nlgn2, Aspg, Cisd3, Smpd1, Fads1, Ssna1, G6pc1, Gng13, Furin, Fahd2a, Mdh1, Thnsl2, Fahd1, Abhd14a, Glmp, Manba, Dusp2, Oplah, Pkig, Mmp2
